MCF7 UNC0379 100NM 24H
Homo sapiens, Enrichr library Sciplex Drug Perturbation Signatures 2025

Set type: genes differentially expressed after treatment with a drug or compound
Resource: https://jaspar.elixir.no/

Up-regulated or higher (498):
AAK1 AAR2 ABAT ABL2 ACACA ACTR2 ACYP2 ADAM17 ADAM2 ADAMTS19 ADCY1 ADCY9 ADRM1 AFF1 AHCYL2 AHI1 AHNAK AK3 AKAP8L AKAP9 ANKRD17 AP1S3 AP4E1 APRT ARFGEF2
ARHGAP18 ARHGAP24 ARHGAP5 ARHGEF12 ARID2 ARIH2 ASAP1 ATAD2B ATF7IP ATG2B ATP1B1 ATP1B3 ATP5F1A ATP5MF ATP6AP2 ATP6V0D1 ATP6V0E1 ATRNL1 BABAM2 BASP1 BCAS2 BCAS3 BCAS4 BCL2L1 BIRC6
BOLA1 BRAF BRD3 BRWD1 BTBD6 BTBD7 CAB39L CALCR CALM1 CALML5 CAMK2G CAMSAP1 CAND1 CAPN8 CASK CC2D1A CCDC47 CCDC6 CCSER1 CCT7 CD2AP CD9 CDC42BPB CDC50A CDPF1
CDSN CELSR2 CENPB CEP170 CEP350 CERS2 CHD9 CHST15 CKAP4 CLDN3 CLDN4 CLIC4 CLIP1 CLTC CLU COG7 CORO1C COX6B1 CPA6 CRKL CROT CSNK2A2 CTNNA1 CTNNA3 CTSD
CUEDC2 DAD1 DAG1 DAPK3 DCPH1 DDHD1 DDX24 DENND1A DENND4C DENND5A DHCR7 DIAPH2 DIP2C DNAJC5 DNAJC6 DNMBP DPP8 DRAM1 DST DTD1 DUS1L DUSP16 DYNC2I2 EEIG1 EEIG2
EFHD1 EGLN3 EIF2AK1 EIF2AK3 EIF5B ELOF1 ELOVL2 EPB41L5 ERBB4 ERC1 ERMP1 ERP44 ESR1 ESYT2 ETFA FAM107B FAM13B FAM91A1 FAR1 FBXO28 FBXO34 FDPS FGF12 FHIT FIGN
FKBP4 FLNB FRMD3 FTSJ3 FUT8 FZR1 GAN GATA3 GHR GIGYF2 GLCCI1 GNA13 GNAS GNGT1 GOLGB1 GPC6 GPR137C GPRC5A GREB1L GRHL2 GRINA GSK3B H2AC6 H2AZ1 H2BC5
H4C8 HACD2 HACD3 HDAC4 HEATR5A HECTD1 HIPK2 HLA-A HNRNPUL1 HS2ST1 HSPA8 IARS1 IFT25 INPP4B INSIG1 IP6K1 ITCH ITPRID2 ITSN2 JMJD1C JTB KAT6A KCMF1 KDELR2 KDM4A
KHDC4 KIAA0825 KLF6 KLHDC10 KMT2C KMT2E KPNA4 KRT18 KRT8 LAMP2 LARGE1 LCORL LGALS3 LGR4 LITAF LLGL2 LMBR1 LPGAT1 LRBA LRP1B LRRC1 LTBP1 LURAP1L MACROD2 MAN1A1
MAN1A2 MAN1B1 MAN2A1 MAP3K1 MAP4K3 MAP4K5 MARK3 MAZ MBOAT1 MBOAT7 MDGA2 MDM2 MECOM MEF2A MGST1 MIA3 MKI67 MNAT1 MPP2 MSI2 MUC16 MUSK MYBL1 MYO1E MYO5C
MYOF NAALADL2 NAV1 NBEA NCOA3 NDUFAF6 NDUFB9 NECTIN2 NFAT5 NFE2L2 NPDC1 NPEPPS NPLOC4 NR2C1 NR6A1 NRDC NRG3 NSD2 NSMCE2 OGDH OPHN1 OS9 OSBPL2 OTUD5 PACS1
PAFAH1B1 PAIP2 PALLD PANK3 PAPOLA PAPSS2 PARD3B PAWR PBRM1 PCNX1 PCSK2 PDCD4 PDIA6 PDS5B PEX16 PGCKA1 PHACTR2 PHF21A PHKG2 PI4KB PIAS1 PICALM PIK3R1 PIK3R4 PITRM1
PKM PKN1 PKNOX1 PLCXD3 PLD3 PLIN3 PLOD2 PLXDC2 PODXL PPFIA1 PPIE PPM1D PPM1E PPM1H PPP2R5E PRDM4 PRKAR2A PRKCA PRR14L PRRC2C PRXL2A PSD3 PSMA3 PSMC2 PSMC4
PSMD1 PSMD4 PSMD6 PTMS PTPN3 PTPRG PTTG1IP QKI QPRT R3HDM1 RAB11FIP1 RAB1B RAB31 RAB40C RABEP1 RABGAP1 RAPH1 RDX REV3L RFX7 RGS6 RHOBTB3 RNF19A ROBO1 RPS28
RPS4X RPS6KB1 RTN3 RYK SAMD12 SARAF SCAF11 SCD SEC24A SEC61A1 SERPINA3 SESN2 SETD2 SF3B2 SGMS1 SGPP1 SH3D19 SH3GLB2 SHROOM3 SLA2 SLC12A2 SLC17A5 SLC19A2 SLC24A3 SLC25A25
SLC26A2 SLC37A3 SLC38A1 SLC38A2 SLC39A10 SLC39A6 SLC3A2 SLC44A1 SLC44A2 SLC5A6 SLC7A6 SNRNP70 SNX14 SORT1 SOS2 SPATS2 SPINT1 SPINT2 SPOPL SPPL2A SPTSSB SQLE SREBF2 SRGAP1 SS18L1
SSH1 SSH2 SSR2 SSX2IP ST3GAL2 STARD10 STARD13 STC2 STRN3 STX12 SUGP2 SULF2 TACC1 TAOK1 TAOK3 TAPBP TBC1D1 TBC1D15 TBC1D9B TBCE TEAD1 TEAD3 TENT4B TESK2 TEX14
THEM6 THOC2 TINCR TJP1 TM7SF3 TM9SF3 TMBIM6 TMCC1 TMED3 TMEM135 TMEM181 TMEM229B TMEM238 TMEM41B TMX4 TNFRSF12A TOB1 TOGARAM1 TOM1L1 TOP6BL TOPBP1 TPM3 TPM4 TPST1 TRAFD1
TRAK2 TRAPPC9 TRERF1 TRIB3 TRIM33 TTC7A TUBD1 UBA52 UBE2D2 UBE2R2 UBR3 UBR5 UGDH URGCP USP12 USP34 USP53 USP54 VASP VAV3 VCP VDAC2 VTI1A WDFY3 WDR45
WNK1 WWOX WWP1 XBP1 XRN1 YBX3 ZBTB1 ZBTB10 ZBTB4 ZBTB41 ZBTB46 ZCCHC7 ZDHHC24 ZFC3H1 ZFR ZMYND8 ZNF106 ZNF217 ZNF385B ZNF444 ZNF516 ZNF710 ZSWIM6

Down-regulated or lower (499):
RHOD, TBC1D5, METAP2, BMP7, PRR11, KMT2A, ABTB2, ZBTB37, RNPS1, ZBTB35, SRPK2, RC3H2, HNRNPF, UBTD2, MAPK8, SRGAP2, HNRNPC, ATXN1, CDV3, ST8SIA4, REPS1, RIN2, LIMS1, HMGN1, CERS6,
CBL, UPF2, SBNO1, RSBN1L, ITGB1, PHF14, FAM222B, CKAP5, RPS19, SOX4, NOTCH2, GNA14, NKTR, AP3B1, SEZ6L2, SASH1, CD24, ANKRD11, NARS2, VAV2, RBPMS, SGCG, CCDC57, ATAD2, INO80D,
ELP2, RPS8, BRD4, SMURF1, ARSD, ARB2A, RPS6, CPT1A, AGR2, VPS72, USP7, NUP88, DNA2, HSF1, ZNF721, KAT6B, LIN7A, RREB1, APPBP2, MYO9B, PACSIN2, SPIDR, GNA12, PIP4K2A, RSL24D1,
P4HA1, GEMIN5, PPP1R21, CA12, UBL3, SLC9A8, ABR, COL5A1, MACC1, ATXN7L1, ITGAV, PRKDC, RPL35A, TMEM267, ABI2, EVL, RBM47, SMARCC2, INO80, SNX6, ZNF292, TNRC6A, FER, VPS35, PRKRIP1,
GSE1, ARL3, MECP2, ACBD6, XPO1, MBD5, JARID2, RPS24, RPL30, TOP1, APOD, GOLGA4, MB21D2, IFI6, EP300, MTDH, KDM5B, FKBP5, NUP210, RPL7A, EIF5, NT5DC1, MREG, OSBPL10, PABPC1,
AMMECR1, VPS13B, ATG10, POLDIP3, BRK1, NF1, LRPAP1, PHPT1, SEPTIN9, KPNB1, RNGTT, CUL3, IQGAP1, EYA2, SCAI, CACNG4, SLF2, STX16, CXXC5, DNM2, SERINC5, PRRC2B, ZHX2, UBL4A, RPS14,
SMARCC1, B4GALT1, KMT5B, ASXL2, RPL31, TMOD3, YBX1, HEATR5B, THBS1, WASF2, IGF1R, THSD4, DHDDS, WAC, SELENOS, EMCN, NPAS3, ERBB3, PNKP, COL18A1, CYRIB, PCNX4, GPHN, EIF5AL1, KCTD3,
TENT2, FOXO3, VAC14, IQANK1, TP53, PCNX2, MRTFB, CMSS1, MAVS, CALM2, RPL6, ADIPOR2, RBM3, RNF130, POTEF, AREG, AK1, BPTF, EXOC3, ANK3, NUP153, NUP160, SEPTIN6, H3-3B, WWC1,
ANKIB1, KCNK6, FANCC, PAK4, BRCA1, GNAI2, RABGAP1L, PUS7, RPS5, TMEM64, CHD6, AKAP13, ANLN, VMP1, MACF1, SEC23B, EXOC4, LSM14A, SMAD3, TSEN2, PTK2, IVD, HECW2, CAPZB, KDM3B,
ZNF609, SF3B3, RUNX1, PARD6B, SENP7, MBNL1, MAPK1, NCKAP5, EXT1, TFF1, TRIM56, DAAM1, RPL28, PKN2, STRBP, MAP3K5, TENM3, ZNF638, HDLBP, NEO1, GREB1, PPP3CA, SLC25A21, TMEM120B, NEDD4L,
ARNT2, MAD1L1, AGAP1, BAZ2A, RARS1, RPS20, EEF1A2, ADGRL1, BBX, TXN2, SLX4IP, KDM6A, LPP, CMIP, PEAK1, LDLRAD4, SLC35F5, HUWE1, PTGES3, SLC25A2, DEPTOR, INSR, RCOR1, RPL32, KAZN,
CCND1, GPATCH8, PLEKHA6, PCNT, ITGB4, UBE2E2, FAM120B, TRA2B, UBE2Z, EPPK1, TBL1X, NRP1, KIF13A, TRPS1, ANKRD12, TASP1, KIAA1671, RPS2, LCOR, CSTPP1, BRIP1, MRPL4, PFN1, SMIM14, SH3RF1,
DDX17, UNK, HOMER2, BTBD9, RERE, PCBD2, MRPS21, SEC63, EIF1, TMEM150C, PTRH2, TMEM164, EHMT1, RPL35, HNRNPD, CBX3, TPX2, PHTF2, STX8, SIPA1L3, GRB2, PTPRK, H4C3, PATJ, HMCN1,
RBBP4, RC3H1, AFG2A, RBFOX2, KHDRBS1, GTF2I, SEMA3C, PRKCE, PTPRS, ICA1, FBXL18, DNAJB1, SLC1A5, UBTF, RBL1, OLA1, PRKCSH, WDR73, RNF149, MYO10, GTF2IRD1, NIPSNAP1, SLC25A3, FHIP1A, NALF1,
XRCC5, UBE3D, RPL10A, XPO7, SIDT1, SEMA4B, JUP, ZFP64, JPT1, ZZZ3, ACAP2, RPS21, PARN, SFPQ, HLA-E, PDE7A, RGS12, SUPT16H, RBM4, GAPDH, BTN3A3, KDELR1, RSF1, SHANK2, TTC39C,
PRPF8, FOXP1, PBX1, EEF2, SETX, PACS2, RAB22A, SMURF2, DDX6, SRRM2, GOLGA2, ITFG1, PRICKLE2, CHD7, ARHGAP12, TLE1, EIF4B, BSG, NRIP1, NEBL, UEVLD, CFDP1, TMED10, MAPK6, HELZ2,
FANCI, TOMM20, PTPN1, BCR, CHCHD3, RORA, SLC7A2, ECE1, IPO11, CPEB3, SHTN1, PSMA7, TGFB2, NRBP1, IMMP2L, RPL37A, BCL2, NVL, RAD51B, GRN, RPL11, ESRP1, MAP3K20, LRIG1, GALK2,
VWA8, TRIM25, HIF1A, ITGB6, SP3, SUCLG2, ZNF107, MORF4L1, UBB, TANK, APBB2, DNAAF9, THRB, MRTFA, SCUBE2, MYB, PARD3, ARL15, HLCS, ELP4, ZRANB3, TMSB10, TNKS, CTBP2, GFRA1,
ATXN7, NFATC2, SSR4, ADNP, FLNA, EPCAM, LIN9, NOP58, PMEPA1, RPL7, RBBP7, NUDCD3, UBE4B, CSNK1A1, RRP1B, TCERG1, STK24, FRS2, CEP15, DCAF7, TRPM7, VSIG10, NECAB1, PITPNB, MAP4,
ZMYM2, GALNT10, IRAK1, TLK1, GAREM1, XPO6, ACTG1, EIF3I, YWHAB, CSE1L, UBE2K, DOCK1, SYNE2, NUCKS1, PIEZO1, PDXK, MRPL13, STAT1, ERBIN, GATAD2B, SLC35E1, GABPB2, TBCD, ZNF280D
